Gene list: K562 ALVESPIMYCIN 10NM 24H
Species: Homo sapiens
Database: Enrichr library Sciplex Drug Perturbation Signatures 2025
Set type: genes differentially expressed after treatment with a drug or compound
Resource: https://jaspar.elixir.no/

Up-regulated or higher (499):
GTSE1, SP3, NRDC, MED15, SMIM8, GRB2, RPS19, EEF2, CENPK, SEC22B, DYNC2I1, ATAD2, OXCT1, VTI1A, PRKDC, COG4, PPDPF, CUX1, GPAT3, FLOT2, STIM1, MLXIP, BCAS3, ABCF1, UBE4B,
TRIM27, CDK17, ASXL2, MTDH, FBXL17, RPL34, ATP11B, ZRANB3, ATP5F1C, GGA2, RPL8, QPRT, CLCN3, STK38, CDC42BPA, RACK1, MOGAT1, THADA, TCP1, RCSD1, CDKAL1, DNAJC9, UNKL, EPB41, CALR,
PTBP2, CENPF, TUBA1B, RPS14, DGLUCY, SNAP29, RAB2A, PLA2G12A, LPIN2, USP34, AFG3L2, KCNQ5, INVS, TAOK1, KEL, MFGE8, PRDX1, RPS15, EXOSC9, HERC1, PIGM, CORO1C, HACD3, SERPINH1, BCAP31,
MAP3K5, SPPL3, BDP1, LIN9, FTL, EEF1A1, DSG2, NDC80, SRRM2, FNBP4, SNTB2, PPIG, UBB, RNF24, MAPK6, TSC22D2, ZKSCAN1, SSBP1, ITGB1, BLTP3B, HNRNPK, RPL32, YWHAB, HSP90AB1, SLC6A8,
CAPN2, UIMC1, LLGL2, ATRX, PRRC2C, KNL1, PRPF40A, UBE2D3, KDM3B, SERTAD2, YDJC, SDCCAG8, GOSR1, ATP2A3, HMBOX1, LARP4, TNKS2, SGMS1, LRRC58, BIRC5, ENSA, PKN1, STAG2, AFDN, SCAF8,
ZFAND6, CAPN7, MBOAT7, ARIH1, ZNF212, HNRNPR, RALGPS2, HNRNPLL, BAG4, HIPK2, CAAP1, RPL5, CALU, POLG2, DNAJC1, ICE2, PEX14, ZMYM2, NCOA6, ACACA, PA2G4, GATA3, MAP3K4, TRAP1, DLGAP5,
APOLD1, NECTIN2, HSPA1A, PIK3CA, KDM4B, SETD5, MRPL13, BCKDHB, RPN2, SPTA1, CAMK2G, HOOK3, APTX, NDUFA1, NCAPG, RLF, KHSRP, RPL39, PTCD3, CCT5, RCOR1, F8, XPO1, MED13, PTOV1,
CST3, CTSB, CYB5B, EPS15, KIF14, RNF4, MAVS, VPS13D, TBC1D5, TOP2A, DPEP3, GNB1, PTPRC, STXBP1, TXNIP, WDFY2, VAPA, TAL1, PTP4A2, BRD10, PRKD2, XPR1, TOMM20, PRDX5, NCAPG2,
MTF2, ZNF638, UBR2, RPS6KC1, GMDS, BTNL9, U2SURP, PRIM2, TFF1, ZNF652, PTPN11, ST3GAL3, SASH1, IGF2BP1, MDH2, SPECC1, MLEC, ZRANB2, RPS23, EEF1D, RPL14, ARHGAP5, IL6ST, COMT, TRAPPC9,
TMBIM6, RPS17, ZNF146, ATP6V1A, HSP90AA1, PPP2R5C, ZMYM4, UBE3C, ZBTB20, NDUFS8, HSPB1, MRPS34, SCD, THSD4, MUSK, TBCD, TUBA1C, DLG1, RFX7, SACK1A, IGF1R, ANK1, MIB1, SLC43A3, EIF5B,
RPL28, RPL13A, FLNC, GBE1, DHX9, LRP10, PSMD5, PI4KA, SMAD6, HERC2, CTR9, NUSAP1, RPS27A, CRTAP, PSMD4, NAP1L4, CMTR1, ACTR3C, GTSF1, ZC3HAV1, NCAM2, TRMT2A, RAD51B, SHTN1, ABHD3,
CAMTA1, RPL37, HPRT1, CREB1, CPED1, RPS21, SF3B1, UNC13D, SNRPG, RPL18, AGO2, NUP153, EEF1A2, GALK2, ZNF277, GLG1, RPLP1, ESYT2, NKTR, MLLT10, DPH6, DIP2B, RPS5, DSCAM, SET,
GTF3C1, EFL1, TRIM4, LTBP1, DYRK1A, FBXO9, MMS22L, CEP350, ASPM, LRRC41, EXT1, AP2M1, HSPA8, SEC31A, ATP6V0A2, HECTD1, ZNF33B, ARB2A, CTSD, PIP5K1C, MTHFR, RPS9, TPR, ASXL1, BST2,
CLSPN, PCM1, SNRPD3, RPL3, RPL15, DAPK2, TET1, PPP1R9B, GPBP1, SRRM1, NALF1, RPL19, TMEM245, LRCH3, NLRP1, EXTL3, SNX14, HSPD1, FARS2, WWOX, RPS20, RPS12, HNRNPU, NPRL3, ADPGK,
TMEM214, CANX, HBS1L, BLTP3A, RPS3, FXYD5, HDGF, TAC4, NEK7, DCAF7, CCDC91, PIK3CB, SPG7, RBL1, YWHAQ, ACD, ST8SIA6, CREM, HBA1, CCT7, NUDT3, DEK, NUCKS1, KIF2C, METTL15,
RBM6, BCL2L13, ZFYVE1, POTEF, AKAP9, SNX4, TMX2, PFKFB4, TNRC6A, HSPH1, EZR, ANXA7, PANK3, ACTR2, RNF216, CARS2, LONP2, RPS8, HDAC1, RPS7, SRPK2, OAZ1, PABPC1, PSMB1, ITGB3BP,
SPAG9, MIDEAS, SCAMP2, CDK5RAP2, FASTKD4, ANKRD27, LUC7L2, PTGES2, ST3GAL2, EIF4G3, FBXW2, MRPL30, UCK2, ANKRD36C, FTH1, KMT2A, PHF14, CNOT4, RPLP0, DNAJC10, FBXO11, MAPK1, KRT18, CWC27, PDS5A,
EPC1, RCC1, ACVR2B, CBX5, NIPSNAP2, PNISR, CSDE1, PDE3B, GALNT15, KMT2C, LMNA, LRIG2, KIF1B, BSG, WWP1, CPEB4, INSIG1, ARHGAP11B, RBL2, ERC2, CUL5, TRIP11, PDS5B, FHIT, NBAS,
MAP2K5, RERE, TRIM37, MND1, OSBPL9, CD81, HIC2, MLH1, PHKB, PRR11, IMMP2L, CCNI, LOC112694756, PPP2R5E, ABCA3, ELOVL5, LARGE1, RPL27, CSNK2A2, RPL35, ACYP2, RNF138, CYBRD1, CFDP1, ARMC8,
FADS2, LRRFIP2, SENP6, RABL6, RRM1, SYNGAP1, DRC8, DCAF6, IREB2, TPM3, CCDC47, FAM234A, SCAF11, KPNB1, GOLIM4, WASF2, BABAM2, SERBP1, TACC1, SLC15A4, API5, PLOD1, OSBPL8, MAPKAP1

Down-regulated or lower (500):
PSMA5, GFPT1, WDR45B, BICD2, CMTM4, RNF130, PHTF2, NFATC3, BIN3, CELF2, CAPRIN1, MED13L, RSF1, SCN9A, GSE1, ARHGAP18, SCFD2, TAF1, PPP4R3A, PPM1D, HBP1, MAP4K4, ARHGEF12, GOLGA2, MAN1A1,
FDPS, MBNL2, PCDH9, CHD9, UBA6, SAMD4A, AK1, NDE1, TEX10, NACC2, MCM7, AK2, RBFOX2, GAB2, CPEB3, WARS1, RHOH, FNDC3B, BCOR, PRR16, CBL, CCNT2, DDI2, RNF144A, ALDH1A2,
DDB2, P2RX1, AHCYL2, FAM78A, MPHOSPH9, EP400, PTPRJ, PPP4R2, TNRC18, SSH2, CSE1L, STT3B, MRPS25, UBR4, ANTXR2, JMJD1C, ZNF804B, IPO7, SREBF2, SCLT1, FNBP1, UTRN, CENPP, OSBPL6, SLC2A1,
CTSH, PPM1H, STAU2, KCNK1, TFRC, USP24, EVL, NUFIP2, PTK2, PFKP, ZFAND3, MRPS27, SEC11A, NCALD, USP32, RFWD3, PARD3B, CDC45, MEF2C, UBE2L3, MBOAT2, BRAF, CDR2, SEMA3A, CDC14A,
YARS1, DNAJC2, ACTN4, SBF2, ANKRD11, HELZ, LRP12, CBFA2T3, SIL1, USP54, RPRD1A, STEAP1B, HEATR5B, EIF2AK3, MYO1D, FUBP1, ELAPOR2, HSP90B1, PPM1E, DDX17, PUM2, SYT10, ITSN1, FAF2, TMCC1,
KIF13A, MCM10, NR6A1, TIAM2, MAPK8, XRCC2, WWC2, DNAJC6, SIK3, SINHCAF, HNRNPC, MVD, RPL22, TAF15, OSBPL3, GAB3, CTBP2, ORC5, ZNF215, ARID4B, RBM14-RBM4, WDR45, RANBP9, RNPEP, RAB1A,
AGO3, UTP4, RAB11A, CDC42BPB, PHLPP1, SLC22A4, RANBP2, FBXO28, MBNL1, VPS13B, UGGT2, CARHSP1, DDX50, WDR27, MYO18B, RBM19, MYO19, TRPS1, PIK3R4, ACAP2, MCAM, GSR, ZNF367, FANCD2, GNAQ,
TCAIM, KANSL1, FGF13, SLC25A21, TNPO3, MAP4, MFN2, STK24, WASL, TRPM7, SRMS, PRKCQ, SPIDR, SATB2, DAPK1, MCM4, ARL15, FRS2, CHST11, SSBP3, TTC7A, PRDX2, ETV6, BCR, TUSC3,
CEP170, WDR59, TNIK, CFAP161, EXOSC7, CCND3, DIP2A, CERS6, STAT3, MYO3B, NMU, VMP1, CAPZB, SLC39A11, KIAA1958, SLC16A1, HIRA, AKAP11, COG5, SLC7A11, CRADD, CPPED1, CAND1, RTN4, KIAA1328,
NDUFS1, ATP7A, CD2AP, R3HDM1, PDSS2, ABCC4, PAN3, MYO9A, PPFIA1, ACBD6, CLASP1, RPRD1B, AAK1, CLIC4, ILRUN, STT3A, CTSC, JARID2, GNPDA1, RNF217, SND1, AATF, H2AC6, STXBP5, FBXL13,
RHD, AMPD3, ZFPM2, SMURF1, KHDRBS1, BCL2L1, RNPS1, SUMF2, HBZ, CDYL, SLC25A33, ERI3, PMEPA1, PRKCB, NEDD4, ZFYVE9, RUNX1, KSR1, PARG, STXBP4, SELENOI, LIN28B, NCOA3, NR2F2, RORA,
LIAS, GPHN, ARHGAP6, UAP1, RBMX, SENP5, CD58, TMEM120B, CMSS1, PKP4, PAFAH1B2, DYNC1H1, ZNF106, RABGAP1L, DYM, PRKCA, CYFIP1, CYRIB, PDCD11, LDLR, TASOR2, PSME4, PPIP5K1, TYW1, MAP3K7,
HS3ST3A1, USP15, PRKAA1, ASPH, OLA1, HNRNPA1, GALNT2, HIP1, RFX2, RAB11FIP1, SEPTIN11, UBE2V2, NFAT5, P4HB, HOMER1, ECPAS, PRKX, IDE, TNKS, COPB1, CRPPA, STON2, NLN, SLC20A2, RAB21,
ATP2B1, LDLRAD3, ADAMTS14, NDC1, CNKSR3, PDIA4, PIBF1, PICALM, MCPH1, ASH1L, ECHDC1, RIPOR3, TNFAIP8, UBE3D, FBXL20, HDAC7, PDLIM5, ATF6, ATP11A, TTC28, SEL1L3, UBE2J2, SQSTM1, RFC3, KAT6A,
PUM1, EXOC4, EIF4G1, VWDE, MAP7, MDM4, UBR5, EIF1AX, ABCC5, GDNF, TNPO2, PPP6R2, AIG1, TOP2B, KMT2E, ESRRB, PCED1B, SMG5, CDK8, STRN3, PLCL1, HUWE1, VPS13A, PDE4A, ABCA7,
ATP6V0A1, CTNNA1, SHLD2, ENO1, ITGA5, SH2B3, EML4, SBNO1, CHCHD3, LRBA, ABL2, DDX10, KAZN, HSPA5, BACH2, ARID1B, GDA, HBE1, TMEM50B, BAZ2B, PPP1CC, DDX56, NEMP1, GATAD2B, KCTD3,
ANK3, TEC, RBM15, ZNF397, GABRG3, PITPNA, EXOC6, SMG1, GLB1, DLK1, DCHS2, THRB, DNA2, SPRED2, CFH, PTDSS1, DENND5A, EIF1, HBG2, POLA1, CCDC88A, ZNRF3, PPP1R8, WDHD1, MYCBP2,
CTDSPL, TNRC6B, MAN1A2, EFTUD2, NIPA1, BAZ1A, POGZ, CDC27, TGFBR3, GAN, ANKRD13C, CALN1, POM121C, AXIN1, GCLM, NAP1L1, MAST2, RHOBTB3, RBBP4, FBXO42, ANKRD12, PARN, CLEC16A, MYO9B, ZCCHC7,
RREB1, ANKRD13D, TEX2, POLH, GOLGB1, UBE2H, SCARB1, XYLB, CNTNAP2, NOSIP, ENOSF1, DNM2, FRRS1, AP3B1, ST6GAL1, HPCAL1, ADGRV1, SMAP2, DNMT1, KLHL8, MYB, MARCHF3, BMPR2, ABCC1, LARS1,
OXSR1, NDUFA10, WDR62, RNF145, EIF3I, GABRE, FAM13B, ARL13B, DOCK8, XRCC4, LMLN, ROCK2, SMARCC1, SMYD3, ELOF1, BOD1L1, ANO10, ZNF292, FBXW7, DNAJC5, ENPP3, ACLY, DNASE2, CRKL, ORC3
